Gene set: Ribociclib_NCI-H1792
Species: Homo sapiens
Database: Harmonizome dataset Tahoe Therapeutics Tahoe 100M Perturbation Atlas
Description: Ribociclib perturbation in NCI-H1792 cell line (Tahoe Therapeutics)
Set type: drug perturbation
Association: gene-drug perturbation associations by differential expression of gene following drug perturbation
Measurement: gene expression by RNA-seq

Increased expression (100):
HSPA5, HSP90B1, FAM13A, RICTOR, VIM, PTMA, GRB10, ERO1A, GPRC5A, KDM3A, DLG1, NGLY1, OGA, USP3, WAC, RBPJ, UBR5, NAP1L1, KDM2A, ATP13A3, NPEPPS, UBA6, PIK3C2A, AP3S1, RNF145,
ANKRD11, TRIO, NAMPT, KMT2C, WDR45B, ARID4B, PDK3, ITCH, IGFBP3, TENT5A, EPS8, HILPDA, GARS1, HSP90AB1, CD109, SPAG9, KCTD9, FHIP1A, HNRNPU, RIOK3, PPP2R2A, HELZ, MAP3K2, STRN3, MARK3,
P4HA1, COG5, PARP8, CNOT2, PABPC1, NUP58, RPL35A, CDC73, ZFAND3, TAF1D, CALR, PNISR, CLEC1B, PDPK1, EEF2, ITPR1, RPS8, RPL23, ESYT2, KPNB1, GNAS, ZNF207, RPS24, MXI1, RPS12,
CXCL8, PDGFA, SLC5A3, KLHL24, WSB1, MARCHF6, RAB21, RPS25, ARHGAP12, SETD5, MEF2A, PIK3C3, RPLP1, RAB6A, COPA, RPL37A, FN1, KCMF1, EIF3B, FAM162A, PSMD14, CTDSPL2, MATR3, IER3, UBE2D3

Decreased expression (100):
CD44 PDE4D SIPA1L1 AKAP12 PITPNC1 FNDC3B EFNA5 ITGA2 MT2A CD55 SMAD3 PALM2AKAP2 TGM2 RAD51B ANTXR2 GAPDH CAMK1D EGFR GFPT2 DST MAP4K4 IMMP2L SRGAP1 AKAP13 GLCCI1
ARHGAP5 MACF1 HIVEP2 SAMD9 OSMR ZBTB20 HDLBP ERRFI1 ZC3H12C ABL2 RBMS3 NR3C1 ATXN1 LTBP1 NRG1 MYC NPC1 MAML3 TFPI2 MCL1 LRMDA USP34 MAST4 STAT1 MAGI2
KSR1 DCBLD2 PHLDA1 INPP4B ETV6 GRIK5 SEPTIN9 ANKRD28 MSN MYH9 NTN4 CDH13 PSD3 FRMD4A LOX APLP2 EXOC4 MAN2A1 PRG2 SOD2 ZBTB38 RAB27B NRP1 DPYD SPRED1
SERPINE1 MAML2 TTC28 KYNU SEMA3A HEG1 SAMD4A MTSS1 ECE1 STK38L GOLGB1 MSRB3 IL6ST ITPR2 GPC6 DUSP5 HDAC9 MYO10 CANX TNNC1 DDX60L GLIS3 IFI16 PARP14 EGR1
